Screen: Cell-essential genes in OS-RC-2
Species: Homo sapiens
Database: BioGRID ORCS
Description: To identify gene hits at an FDR < 0.05, ORCS estimated FDRs for the CERES Avana dataset using customized gold-standard positive and negative sets of genes. The custom positive set included genes essential in at least 90% of cell lines in both the CERES Avana dataset (PMID:29083409) and the 10 lines included in Bertomeu et al. (PMID:29038160). The custom negative set included genes essential in zero cell lines from one of the two datasets and in <=10% of the other dataset.
Cells: OS-RC-2 (Renal Cell Carcinoma Cell Line)
Setup: Timecourse, 21 Days
Phenotype: cell proliferation
Library: Avana (CRISPRn, knockout, Cas9)
Format: Pool, negative selection
Genes scored: 17670
Analysis: CERES
Hit criterion: Score.2 (FDR) < 0.05
Study: Meyers RM (2017), PMID 29083409

Hits (1879):
POLR2L, PSMA6, EIF2S1, PSMA1, SMU1, PSMD7, SARS1, XAB2, PSMB3, SNRPF, PHF5A, FARSB, YRDC, COPB2, PSMA3, RPL37, INTS11, EEF2, ETF1, HNRNPK, MAK16, SNRPD1, CCT3, VCP, DONSON,
SNRNP200, RAN, YARS1, CDC45, BUB3, POLR3A, POLR2E, TBC1D3C, SPC24, RPL23, RPS20, LSM2, CHAF1B, SF3A1, PSMA2, RPL12, MED30, LRR1, WDR82, KPNB1, CCT4, TARS1, RPL24, RNGTT, PRPF19,
COPA, CDC123, RPL7, CDK7, XPO1, WEE1, RPS6, SBDS, COPB1, KIF11, TXNL4A, NEDD1, RRM2, INTS9, ATP6V1B2, PSMD14, SOD1, RRM1, BRF2, THAP1, ATP1A1, POLR2A, RPL8, NEDD8, PSMA4,
RPS11, CHEK1, PSMB5, TUBB, SS18L2, TOP2A, ATP6V0C, CDCA8, SRSF2, RUVBL1, NARS1, POLR1C, PAFAH1B1, SNAPC1, SRSF7, MTBP, PSMA5, NIP7, SNRPA1, UBL5, LTO1, ESPL1, COPS5, DNAJC17, PRPF8,
COPS6, FAU, RPS29, COPG1, SF3B5, LUC7L3, ECT2, PRELID1, RPL18, WDR74, PRPF6, UBTF, DDX49, POLR2B, RPL14, RSL24D1, POLR2J, CCND1, CDC16, MASTL, POLE2, DBR1, SF3B3, SRBD1, SRSF3,
NUDT21, PSMD6, PCNA, ATP6V1F, PSMB6, AARS1, SF1, CLNS1A, EIF3A, MTREX, RPL27, SPOUT1, ZMAT2, UTP4, RBM25, PDRG1, POLR2I, RPL10A, SMC2, PFDN2, KARS1, ANKLE2, GINS2, ECD, NDC80,
SFPQ, TRNT1, SF3B4, RPS13, DTYMK, RBM22, TRMT112, RPL19, RPL4, RPL11, CDK1, PUF60, RCC1, DUT, RPL3, ALG11, PRPF31, WDR43, PRC1, GINS1, RACK1, EIF4A1, UTP15, NOP58, MCM2,
EIF4A3, NSF, ZNF830, SEH1L, SRP54, LSM7, PELP1, POLR3B, POLR1A, HINFP, HSPA9, CDC5L, ISY1, RPLP2, TXN, DPAGT1, SNRPB, NCBP2, RPL9, CKAP5, PPP1R12A, EIF3E, COPS4, PSMB4, OSGEP,
BUD31, WDR77, IARS1, SEC13, WDR75, SNRPE, SF3A2, CDC23, MED8, PDCD2, FCF1, RPS17, ORC6, DDB1, WDR18, MMS22L, TUBGCP2, DDX10, RFC3, CCNA2, RUVBL2, RPS3, PRMT1, RPP21, RFC2,
RPLP0, AURKB, DTL, MED11, DHX37, VPS25, GSPT1, POLD3, PSMA7, MTOR, RPL32, RPA1, RPS9, U2AF2, PWP2, ERH, RPS16, NUS1, XRCC6, NUF2, URB1, EIF2B3, HSPA5, TRAPPC3, SEPHS2,
AIRIM, POLR2D, RAE1, DDX54, PSMD3, HNF1B, RPA2, POLR3K, ANAPC11, SAE1, TAF1C, PSMD4, CWC22, ATP6V1A, RPS27A, DDX55, EIF3I, RABGGTA, TIMELESS, HAUS1, CDK9, COPS3, METTL16, TCP1, EIF3CL,
DDX41, CFAP298, SNW1, TAF6, ISCU, POLR2C, PRPF4, PRIM1, CLTC, ACTL6A, PSMD13, ANAPC2, RPS15A, U2AF1, RPA3, POP5, PRPF38A, SNRPD2, SDE2, DHX15, RABGGTB, DDX56, PLK1, RPL18A, PRPF38B,
POLE, COPS8, MYC, FBL, GUK1, GTPBP4, EEF1A1, TRAPPC1, RPL35, NFS1, SSU72, NCBP1, RNPC3, SSRP1, BUB1B, PPWD1, ARCN1, CDC27, NCAPG, CPSF1, CHAF1A, USP5, BUD23, ARIH1, NIFK,
VARS1, INCENP, SUPT6H, DPH3, NDOR1, RPL5, PSMB7, ATP6V0B, RPL17, ZNHIT2, SMC4, EIF2B2, MAT2A, RPL7A, CHMP6, RPS12, DHX8, WDR55, EIF3G, NUP93, TBC1D3H, SRSF11, PAK1IP1, CCT2, ABCE1,
SPC25, CSNK2B, SNAPC3, SNRPC, ATP6V1G1, RPAIN, EIF5, THOC1, UBE2M, WNK1, EIF3B, CARS1, UPF1, YJU2, SNAPC2, WARS1, TANGO6, EXOSC4, RPL31, BIRC5, RPS24, PMPCA, PSMC6, MDN1, WDR12,
EXOSC6, RMP64, PPP1R8, GEMIN5, CDAN1, CHERP, MCM7, CIAO3, CDT1, CHMP2A, KIF23, SNU13, TRAPPC4, RPL27A, MDM2, DYNC1H1, RSL1D1, CNIH4, MCM5, YKT6, NAA50, TAF5, SNAPC5, INTS3, CDC7,
CTCF, QARS1, ATP2A2, GPN1, CHD4, RPP40, DAD1, NCAPD3, EIF1AD, GGPS1, SLC39A7, TONSL, SON, NUP85, PGD, PAX8, ZPR1, DYNC1I2, DYNLRB1, ARL2, BMS1, TUT1, SUPT16H, SLU7, TIMM10,
RPN1, RPS8, TRAPPC11, PPAN, RPL13, RPS19, GTF2E1, IK, HNRNPU, LSM8, TTK, CSE1L, RRS1, JAZF1, ZBTB11, HYOU1, MED6, DNAJC9, DHDDS, CHMP5, UBA2, NOC3L, CDC20, USP36, NPLOC4,
MVK, SNRNP35, VIRMA, PDCD11, HARS1, POLR1B, SF3B1, ALDOA, CNOT3, RAD21, COPZ1, WBP11, SUPT5H, HNRNPC, PPP1R10, PABPN1, POLR2K, SMG1, NUP133, WDR5, PRMT5, NUP43, RPAP1, VPS28, SASS6,
SNRPG, SEC61A1, LYRM4, WDR73, RPS18, EIF3M, MIS18A, INTS1, TAF8, NACA, RPS15, GRPEL1, BYSL, RPL37A, GINS4, RPS25, SBNO1, PSMD1, CLP1, NOL6, RPP14, STX5, CENPK, RPS28, PAM16,
COPE, CAPZB, NMD3, NUTF2, RPL23A, ABCF1, TRRAP, FNTB, CTDP1, IMP3, PCF11, SNRNP27, POLR3H, PSMC3, TICRR, PSMC5, DHX33, BRIX1, GPN3, PPA1, SCFD1, SAP18, SART1, EXOSC8, RRP12,
CPSF2, TINF2, SMC3, TMA16, PMPCB, DDX42, NOL10, GTF3A, SRRM1, ELP3, GTF2B, PSMD2, ALG2, PSMC1, NOL9, ILF3, EIF3H, TTC27, CDC6, IMP4, RPS14, RACGAP1, PES1, INTS4, PCBP2,
MCM4, PTPN23, HEATR1, PSMD11, BOP1, DARS1, CPSF4, FBXO5, GINS3, NUP205, RPS3A, ACTR2, SNRNP25, UFM1, POLA2, NAE1, NRDE2, SRP14, PFDN6, ARMC7, CRCP, NOP16, WDHD1, RPTOR, MED22,
PSMB2, SGO1, TSR1, LONP1, KIF18B, SMARCB1, RPP30, MRTO4, ILF2, ANAPC4, KIF18A, POLR2H, CENPN, PHB1, GNL2, RPL15, RBM14, NOP10, RBBP5, KRR1, UTP3, UBE2I, TBCC, HNRNPH1, MED17,
PKMYT1, RPF2, RNMT, ELP5, HSPE1, NVL, RIOK2, SAP30BP, MARS1, DDX24, WDR7, PHB2, NHLRC2, CHCHD4, TNPO3, EPRS1, NRF1, H3C15, THOC7, EIF3D, RPL36, CIAO1, FAF2, NELFB, EFTUD2,
PCBP1, RPS23, PPP1R11, MED4, HAUS6, TUBG1, RRN3, POLR3F, KRI1, TOMM40, POLR2G, NSA2, CIAPIN1, MIS18BP1, KCTD10, URI1, TOPBP1, CENATAC, RPS2, LETM1, MCM6, RPLP1, EXOSC2, LSM3, TBCB,
PABPC1, SEC61G, EIF1, ALG14, EIF4E, TERF2, ATR, FOXD4, PRPF3, CPSF3, PMF1, SNIP1, RBBP8, GPN2, TRAPPC8, PLRG1, GPS1, PPP1R2, WDR24, SENP6, AFG2B, ATP6V1C1, GTF2A2, EMC3, RBM48,
RPL38, HAUS5, TLN1, COG3, NLE1, RFK, AQP7, DMAP1, UQCRH, TSPYL5, SNRNP70, TSEN54, POLD1, SYMPK, RPE, NOB1, ELP1, RRP1, TOP3A, ZNF207, PSMG4, ANAPC1, NAPA, AURKA, SPATA31A6,
DCTN5, SNAPC4, TRAPPC5, GRB2, PREB, EIF3F, CDC37, CSTF1, C19orf53, CIAO2B, SF3A3, ACTR8, ACTB, NCAPG2, EEF1G, RIOK1, KRABD5, HSPD1, ATP6V1E1, AFG3L2, FARSA, MMS19, CDC42, GMPS, SHQ1,
SF3B2, SYF2, TAF2, NOP14, CCNK, HIRA, AAMP, BARD1, UBA5, SNRPB2, GAPDH, GRWD1, KIN, IPO7, RBBP6, NCAPH2, CEP131, NOP56, ANKRD20A2P, EXOSC3, CRNKL1, UTP20, NOP2, NUBP1, CENPW,
ATP6V1H, BRF1, CCT8, U2SURP, CEBPZ, POLR3D, NAT10, HMGCS1, NXF1, DDX18, INTS8, NHP2, ST20-MTHFS, CCT6A, POLR1H, DCTN6, UBAP1, NCAPD2, RBMXL1, SRSF1, UPF2, DDX47, MED26, SPDYE1, CCDC86,
GJA3, AHCTF1, POTEG, SART3, BANP, PLK4, WDR3, MCM3, SRP72, LARS1, BRAT1, CDC40, USP7, SEPSECS, SMG6, SACM1L, BANF1, MNAT1, CCDC174, STX18, ELP6, RBM17, CCT5, TBL3, SNRPD3,
H2BC11, HAPSTR1, DDX51, IPO13, SDAD1, DDX6, NELFA, HNRNPL, TAF7, HAMP, DHX16, ZNF559, GTF2H4, PYROXD1, TOMM22, TMED7, NOL8, NDC1, POLR1E, RBM8A, USP37, ZBTB35, CSTF3, AGAP6, RPL34,
RPL26, TTF2, CCNH, PAF1, XRCC5, TEX10, TRIAP1, IPO11, EXOSC5, PAXBP1, PCID2, UFD1, ITGAV, DDX59, LSM6, CUL3, ZBTB17, PSTK, ALG1, OR1J1, GTF2E2, TSG101, NUP88, NUP214, RNPS1,
NOC4L, SYS1, TGS1, MPHOSPH10, POLR1F, RAD9A, TRAIP, HAUS3, PSMC2, MAD2L2, SPCS3, KANSL3, METTL14, GARS1, WDR70, EXOSC7, GBF1, HDAC3, RBBP4, XRN2, RPL6, PPP4C, COPS2, MCM3AP, EEFSEC,
EIF2B5, UBA52, HAUS4, NAA15, POLR2F, SKP2, RFT1, LSM4, UBA3, EBNA1BP2, HNRNPM, TMEM258, FERMT2, TMED2, PSMB1, INTS7, TERF1, RAD51, RFC5, KAT8, SMG5, FIP1L1, RTF2, PNN, SF3B6,
RARS1, ACTR1A, CDCA5, PELO, ELOB, MED28, PPIL4, METTL3, SLC7A5, THOC3, RRP15, FAM86B1, TUBGCP3, SMARCE1, GTF2A1, NUDC, NUCLEOLIN, CENPC, PSME1, TOP1, TPR, MIOS, DDX23, UNC50, EIF2B4,
RBM19, ZC3H8, SURF6, SMN2, AFG2A, PRPF40A, CHMP4B, ZNG1B, HGS, STRAP, PSMD12, ATP6V1D, FMC1-LUC7L2, LCE1C, URM1, NPAT, TUBGCP4, RAC1, YARS2, CHCHD1, MED18, RBM28, MARS2, NUP160, CTR9,
CACTIN, USP39, MFAP1, TIPIN, MLST8, GOSR2, PWP1, RCL1, SLC35B1, USP8, MED7, PFN1, NUP98, OIP5, BCLAF1, ZNF492, CEP192, PDAP1, HYPK, TAMM41, MAD2L1, NCAPH, EIF4B, AKIRIN2, SRP68,
CENPE, RUMY2, KTI12, PPARGC1B, WDR46, RBM39, GMPPB, GET3, EIF2B1, TUBGCP5, NRBP1, DHFR, SUGP1, ERCC2, AQR, KAT5, MEPCE, RGPD6, DDOST, CCS, YAE1, TAF1B, USPL1, BRD4, CYCS,
TUBA1C, HSPE1-MOB4, HMGN2, DDX20, EXOSC10, ELAC2, MED20, PPP1R7, CMPK1, FNTA, ESS2, UTP18, LSG1, SUMO2, MYBBP1A, NOTCH2NLA, NFYB, SAP130, XPO5, LRRC37A3, OTOP1, PI4KA, SEM1, WDR25, FAM25G,
TRMT5, UFL1, TKT, LAMTOR3, CHMP7, PSMG3, PPP2CA, MRGBP, POLR3C, GTF2F2, EIF4G1, MRPS21, BDP1, EIF6, BORA, ALG1L1P, CUL1, SKP1, VPS51, GPX4, FAM32A, BRCA1, ACTR6, UTP23, IFITM3,
PPIE, ICE1, RANGAP1, EP400, PPIL1, POP1, EEF1B2, ZNF254, CRKL, WDR1, ARRB1, SPDL1, PPP2R1A, CWC27, NOL7, UBALD1, LINC03124, HMGCR, EEF2KMT, YY1, SMNDC1, PRRC2A, UBE2L3, PHAX, ZMAT5,
EPN3, GALP, IARS2, HAUS8, DNM2, SETD1A, CNOT1, SEC16A, ISG20L2, EFL1, DIS3, RPL36AL, NUBP2, UBE2D3, CINP, CADM4, TPT1, TEDC1, CAND1, ZNHIT6, TIMM44, NUP107, TPP2, RBM42, TNNT2,
VPS41, EXOSC9, CXCL14, KLHL11, SUPV3L1, NFYC, THOC5, SNRNP48, INTS2, RPL30, UBE2N, INTS5, POLR3E, SCAP, RPL29, ELP2, PIK3C3, GNL3, TFIP11, RTTN, RTEL1, ACIN1, PRELID3B, PLA2G10, MRPL57,
EWSR1, SNUPN, ZWINT, WTAP, GLE1, LAMTOR2, PPIL2, KIF20A, DNAJC8, DCLRE1B, LTV1, ANLN, STRN, PTPA, LSM5, EIF4G2, CDC73, H3C13, TPX2, PPP2R3C, MRPL21, TTC4, MIS12, YEATS2, BTF3L4,
SLC7A8, TTC1, XRCC3, PSMC4, TSEN2, NOLC1, C19orf25, REV3L, CCNB1, CTU2, NOL12, UBR5, AK6, ATRIP, RPS7, NUDT4, FPGS, MOCS3, RICTOR, SRCAP, SKA3, OR4F4, CEP43, ORC1, TTI1,
GEMIN4, SRF, RANBP2, ACTR10, ZFP69B, TBCD, DPY19L2, TUBGCP6, POLD2, RAD51D, DNAAF10, RPL17-C18orf32, ORC5, PTK2, SIN3A, OR5K2, SRFBP1, CMTR1, FGF10, CFD, SNF8, PDE4DIP, H2AC20, COG4, GEMIN6,
COG1, PRDM10, POP7, H2BC4, ZNF816-ZNF321P, BUB1, TP53RK, SEC61B, TARDBP, PDCL, ARGLU1, RNF8, EIF5A, RAD51C, NKAPD1, NGDN, TUBB8, ZNG1C, RPAP2, AHCY, SLC39A5, SKIC8, AP2S1, YPEL5, SRP19,
E4F1, GFER, CHMP1A, TPRKB, GOLGA6A, GEMIN7, OSBP, VPS13D, MRPL27, GTF3C1, ARPC4, PPAT, COG2, MCMBP, SPTLC1, VMP1, TRPM7, CUL2, IFT70A, MGAT1, RPSA, AP2M1, CDK11A, KMT2D, MRPL33,
CYB5R4, NBEAL1, CDK6, H2AC8, SRRT, ETFB, RTCB, NDUFS5, ESF1, TMEM127, KRTAP5-7, TTI2, COX17, STAT5A, VRK1, KRT10, EIF5B, DDX21, STIL, OR7A17, KLC2, SRSF10, PPY, RPF1, UTP25,
RAD17, DR1, DBF4, PPIAL4G, NUP54, ALX3, TARS2, BCAR1, POT1, SLC7A6OS, RTF1, NUP155, DNMT1, RPL7L1, NUP35, LIN9, GET1, CHTF8, YEATS4, ANAPC5, ADSL, SPCS2, NELFE, UTP11, INTS14,
PPAN-P2RY11, KRTAP4-2, RNF20, NBAS, TICAM2, RPAP3, COX7C, COP1, TMED8, PPM1E, H2BC14, SLC39A10, ABT1, PSMD8, CDIPT, PAICS, ZC3H18, VPS33A, SERBP1, PRP4K, SPRTN, GTF3C2, UBE2G2, CENPH, CNN2,
H2BC6, FEN1, BUD13, RPS5, SRRM2, RRAGC, DDX27, NUCB1, IPPK, CHGA, H2AC12, PEX6, MAPKAP1, DERL2, TPI1, ZNF317, MRPL10, C9orf78, H2BC13, UBC, EIF2S2, RPL28, TACC3, ZSCAN20, MED9,
NOL11, TAF1D, ATP5MF, DSN1, AATF, MRPS23, ACOT12, PPP1CB, CSDE1, ATP5F1E, NUP62, ZNHIT3, LIN54, TBC1D3B, UBR4, MRPL53, HMGA1, INTS6, POC1A, TIMCC, CCAR1, LAMTOR4, SNRNP40, KIF14, CTNNBL1,
PPRC1, MRPL4, OSTC, EXOC1, INS, CSNK1A1, WDR33, SRP9, HJURP, DCTN4, NELFCD, CYC1, DDX11, PPIA, TBCA, POGZ, IFITM2, AGAP5, ANAPC10, ANAPC13, DCTN2, COQ2, ATP5F1B, GTF2H2C, DCTN3,
FXN, PTPMT1, NMT1, UBXN4, ELL, MZT1, FOXM1, NAA25, TMEM184A, RTRAF, ARFRP1, ZFP90, RBAK-RBAKDN, NDUFAF8, TAF10, HSF1, PPP1R15B, ISCA2, RMI1, DDX46, EAF1, DIMT1, FDPS, RFC4, NUP153,
UFSP2, IFNLR1, CENPP, YJU2B, GAR1, DDX52, THG1L, SFSWAP, RAD52, ACTG1, ZCCHC9, CDC26, SPTSSA, IDI2, GPR61, OR1E2, MRPL12, CENPA, CACNB3, PKM, FOXL2, DDX19A, NDUFB6, SDC1, TSFM,
TIPRL, SDHAF2, DSCR4, C1QTNF4, NOP9, LENG8, MOG, DHX9, EMC7, OR11H1, NAF1, NBPF11, ABHD11, TNFAIP2, AMD1, POU5F1B, ATP5F1D, ZNF676, WDR59, MRPL43, RCC1L, DHX36, METTL17, TUBA3D, VPS4A,
THAP12, EPAS1, 729574, GTF2H1, IPO9, TADA2A, FBXW11, INTS12, CYP2A13, COA7, GFPT1, MKNK1, RNF14, GNB2, ARID1A, NUMA1, RPL13A, ATIC, SSBP3, HEATR3, AHCYL1, ADNP, BRCA2, NDUFB4, PPP6C,
NBPF3, VPS72, MMACHC, SYVN1, ZNF407, URB2, PYM1, TSEN34, RRP7A, PLEKHG3, PARD6B, FARS2, ARID3A, H2AX, DET1, CDK12, OR8D1, METTL1, VPS18, CHLSN, EMC1, ERCC3, OR10Z1, UMPS, GPR17,
CBX1, ATP5ME, TEDC2, LRRC37B, OR4N2, ASB4, CFDP1, ITGB7, ZW10, ZNF382, GABPA, MTRNR2L8, CWF19L2, CRIPTO, SETD2, H2AC14, NPIPA1, NPB, TMEM170B, DDX19B, H2AC4, SUPT4H1, WBP1L, MYO1H, CENPT,
UTP6, MRPL38, OR2T3, BNIP1, LTB4R2, CDC25B, SLC3A2, SOCS3, SET, OLFML3, CFLAR, RFC1, FAM133B, PDCD6, OR7D4, TOR2A, ROMO1, MED19, NCKAP1, CCT7, MRPL49, HOXD13, ZNF574, LAMTOR1, FOXD4L6,
WSCD2, MED10, GSDMA, PGS1, ZNF763, ARF4, TPM4, VPS35, CDK2, BTBD9, RHOQ, MED31, INO80B, RINT1, MYADM, KANSL2, TNNT1, NASP, GTF2F1, NUFIP1, INTS15, FBLIM1, TFRC, TMEM82, RPS21,
HLA-C, OXA1L, USE1, ACTR1B, TTF1, LSM10, SPRR2G, H2BC18, ZNF468, PIK3R4, RPS19BP1, OR1D2, NOC2L, PDPK1, UQCRC2, EDAR, CPSF6, NDUFB8, NOP53, IMPDH2, NAA20, RNF5, CYFIP1, H2AC13, SMC5,
PCYT1A, SCRN2, DDA1, PPP4R2, PRAMEF6, MED29, NUDCD3, NDUFB7, PNKP, LSP1, OR4K1, RARRES2, DCTN1, PCDH1, ORC3, RANBP3, CPNE7, GTF3C4, YBX1, NDUFA11, DNAJA3, ZNF692, MED27, HCRTR1, MRPL54,
OGDH, KDSR, ANKRD36, PRPF18, SDHD, TMED10, KIAA1143, PCSK9, TOE1, CAMLG, MBTPS1, LIN52, ZCRB1, ESPN, RPP38, INTS13, HSD17B4, TIMM13, OR2T4, TGFB1I1, MED21, RRAGA, KCNC3, NOS1AP, STON1-GTF2A1L,
KIF2C, FNBP4, VHL, H2AC18, PIP5K1A, TM2D1, GTF3C6, SMC6, YTHDC1, OR6F1, CLK2, METAP1, PIK3CB, GARIN5A, C3orf38, TMSB10, MYBL2, NDUFAF3, KIFC2, DDN, ANAPC15, MKRN1, C8orf44, DENR, ERVW-1,
DIDO1, PSD4, OR1J4, MRPL15, KCNA10, COASY, ZBTB7A, LCE1B, SSB, GLRX5, TELO2, DNTTIP2, RPL41, CYP4F11, RNASEH2A, KNL1, SIGLEC14, ALYREF, GGTLC2, DMRTA2, ZNF236, STIMATE-MUSTN1, OR4S1, NPM1, NSMCE3,
TIMM23, GTF3C5, TAF12, TIMM29, MRPL19, ERICH6B, ATP5F1C, CENPS, TUSC3, MRPL45, MRPL16, NDUFS1, PCDHA4, POTEI, PISD, ASH2L, PEX1, USF2, LURAP1L, KPNA6, COMMD8, CCDC159, NDUFA8, USP10, MICOS10,
ATL2, ZNF728, ADSS2, PEAK3, RPS27, RPN2, SGSM2, TIGD1, NDUFB3, UBE2C, SYPL2, NAPG, RRP9, MT2A, CNOT9, SLC25A3, NFKBIE, OR2T5, EGLN2, ELOA3BP, UQCRB, ZNF253, SLC25A10, VPS29, DHPS,
SLC35G6, MRPS5, SEC63, EXOC5, ACTR3, CMKLR1, MST1, IYD, TFDP1, RHEB, ORC4, METAP2, MRPL39, VMA12, CDH2, TRNP1, WWTR1, TDP2, CD2BP2, MED1, H3-3A, VMA22, CCDC43, PSG8, NOM1,
ADAT2, CLDND1, BRD8, EARS2, MRPS11, ZMYND8, ATP6V0D1, CASQ1, FAAP20, MINDY2, KRT18, MZF1, UBQLN4, KRTAP9-4, DRAP1, CBLL1, TIMM9, USP17L5, DRD5, PFAS, TCOF1, C1orf216, MRPS9, TRIM49C, DICER1,
MAX, ZNF284, CTAGE9, MRPL32, EPS8L3, GOLGA8N, MRPL50, ADAR, CLSPN, HNRNPA1L2, HOXA11, GAK, GATAD2A, EML2-AS1, HECTD2, MRPL14, HS6ST1, MRPS18A, GTF3C3, ARGFX, GABPB1, RPRD1B, WDR83OS, PPP1CA, NDUFA9,
TMX2, NEK2, SMARCA4, BTF3, FUBP1, TREML2, ELP4, SRPRB, RPIA, ZFP36L1, STARD7, EXOSC1, UQCRQ, XYLT2, RSRC2, COIL, HSCB, PSAT1, TOMM20, MLX, H2AZ1, TXNL4B, ZNF24, LSM12, HAO2,
CCDC59, TNFRSF8, NSL1, SMG7
